# mesalazine-7241

Organism: Homo sapiens
Source: Harmonizome dataset CMAP Signatures of Differentially Expressed Genes for Small Molecules
Set type: small molecule perturbation
Association: gene-small molecule associations by differential expression of gene following small molecule perturbation
Measurement: gene expression by microarray

Increased expression (99):
AGMAT, ALDOB, AMH, AMPH, ANXA1, AQP3, ARHGEF2, ARRB1, ATP6V0A1, BTRC, C2orf68, CASP8, CCL13, CCL19, CD82, CHRNA9, CNNM1, CRIP1, CRTC1, CUL4B, CXCR4, DLC1, DNAI4, DOK4, DXO,
EGFL7, GAD2, GAMT, GJA8, GJB3, GLI3, GLRX, GNG7, GRM8, H2BC14, H4C4, HAPLN1, HAUS5, HLA-DQB1, HNMT, HNRNPA3P1, HSPG2, IRS2, KAT8, KCND3, KCNJ2, KCNMA1, KIR2DL3, KITLG, KMO,
KMT5A, LRRC41, LYL1, MAPK14, MITF, MOGAT2, MVP, MX2, NCKIPSD, NDOR1, NDRG2, NEK3, NOL12, NRP2, NYX, OAS2, PEX3, PLEKHA2, PLEKHO2, PLK4, PMEL, PRKDC, RAB6B, RARG, RERE,
SCAPER, SIGLEC6, SIK2, SLC22A14, SLC35D1, SLC44A1, SOS2, SPRR2B, SRSF5, SSPN, SYBU, TAT, TRD, TRIM29, TRPC5, TTC28, UTP18, WDTC1, ZNF324, ZNF362, ZNF442, ZNF444, ZNF614, ZSCAN12

Decreased expression (98):
- ABHD17B (abhydrolase domain containing 17B, depalmitoylase)
- ADGRE5 (adhesion G protein-coupled receptor E5)
- ARHGEF6 (Rac/Cdc42 guanine nucleotide exchange factor 6)
- ARL15 (ARF like GTPase 15)
- ASB9 (ankyrin repeat and SOCS box containing 9)
- ATAD3A (ATPase family AAA domain containing 3A)
- AXIN1 (axin 1)
- BAHD1 (bromo adjacent homology domain containing 1)
- BBC3 (BCL2 binding component 3)
- BRAF (B-Raf proto-oncogene, serine/threonine kinase)
- CCNO (cyclin O)
- CDK20 (cyclin dependent kinase 20)
- CDON (cell adhesion associated, oncogene regulated)
- CEP162 (centrosomal protein 162)
- CORO2A (coronin 2A)
- CTDNEP1 (CTD nuclear envelope phosphatase 1)
- CTDP1 (CTD phosphatase 1)
- DCAF13 (DDB1 and CUL4 associated factor 13)
- DCAF17 (DDB1 and CUL4 associated factor 17)
- DENND4A (DENN domain containing 4A)
- ENO2 (enolase 2)
- ENTPD7 (ectonucleoside triphosphate diphosphohydrolase 7)
- EPB41L5 (erythrocyte membrane protein band 4.1 like 5)
- F3 (coagulation factor III, tissue factor)
- FA2H (fatty acid 2-hydroxylase)
- FAM86C1P (family with sequence similarity 86 member C1, pseudogene)
- FER (FER tyrosine kinase)
- FGGY (FGGY carbohydrate kinase domain containing)
- FHOD1 (formin homology 2 domain containing 1)
- GAA (alpha glucosidase)
- GFOD2 (Gfo/Idh/MocA-like oxidoreductase domain containing 2)
- GLCE (glucuronic acid epimerase)
- GSTA4 (glutathione S-transferase alpha 4)
- GUCY1B2 (guanylate cyclase 1 soluble subunit beta 2 (pseudogene))
- GUSBP3 (GUSB pseudogene 3)
- IL4R (interleukin 4 receptor)
- IRF2BP1 (interferon regulatory factor 2 binding protein 1)
- ITGA5 (integrin subunit alpha 5)
- KIF13B (kinesin family member 13B)
- LRIG1 (leucine rich repeats and immunoglobulin like domains 1)
- LRP3 (LDL receptor related protein 3)
- LYPD1 (LY6/PLAUR domain containing 1)
- MAPKBP1 (mitogen-activated protein kinase binding protein 1)
- MED15 (mediator complex subunit 15)
- MICAL1 (microtubule associated monooxygenase, calponin and LIM domain containing 1)
- MICAL3 (microtubule associated monooxygenase, calponin and LIM domain containing 3)
- MINDY1 (MINDY lysine 48 deubiquitinase 1)
- MRPL44 (mitochondrial ribosomal protein L44)
- MRPL52 (mitochondrial ribosomal protein L52)
- MSL2 (MSL complex subunit 2)
- MYO1E (myosin IE)
- NABP2 (nucleic acid binding protein 2)
- NAV2 (neuron navigator 2)
- NEK11 (NIMA related kinase 11)
- NOCT (nocturnin)
- NRSN2 (neurensin 2)
- PAQR4 (progestin and adipoQ receptor family member 4)
- PCDHGB5 (protocadherin gamma subfamily B, 5)
- PDE12 (phosphodiesterase 12)
- PDK1 (pyruvate dehydrogenase kinase 1)
- POLH (DNA polymerase eta)
- PRICKLE3 (prickle planar cell polarity protein 3)
- RAB33B (RAB33B, member RAS oncogene family)
- RFNG (RFNG O-fucosylpeptide 3-beta-N-acetylglucosaminyltransferase)
- RHPN1-AS1 (RHPN1 antisense RNA 1)
- RNF126P1 (ring finger protein 126 pseudogene 1)
- RPL23AP32 (ribosomal protein L23a pseudogene 32)
- RPRD2 (regulation of nuclear pre-mRNA domain containing 2)
- SCD5 (stearoyl-CoA desaturase 5)
- SIPA1 (signal-induced proliferation-associated 1)
- SIRAL2 (SIR2 antiphage like 2)
- SLC25A22 (solute carrier family 25 member 22)
- SLC26A6 (solute carrier family 26 member 6)
- SLC35C1 (solute carrier family 35 member C1)
- SLC36A1 (solute carrier family 36 member 1)
- SLC9A1 (solute carrier family 9 member A1)
- SOX12 (SRY-box transcription factor 12)
- SREK1IP1 (SREK1 interacting protein 1)
- TGFB1I1 (transforming growth factor beta 1 induced transcript 1)
- TIGD6 (tigger transposable element derived 6)
- TRPV1 (transient receptor potential cation channel subfamily V member 1)
- TTC33 (tetratricopeptide repeat domain 33)
- UBXN6 (UBX domain protein 6)
- VASH2 (vasohibin 2)
- VAX2 (ventral anterior homeobox 2)
- WDR91 (WD repeat domain 91)
- XYLT2 (xylosyltransferase 2)
- ZBTB6 (zinc finger and BTB domain containing 6)
- ZDHHC24 (zDHHC palmitoyltransferase 24)
- ZMAT5 (zinc finger matrin-type 5)
- ZNF165 (zinc finger protein 165)
- ZNF227 (zinc finger protein 227)
- ZNF248 (zinc finger protein 248)
- ZNF573 (zinc finger protein 573)
- ZNF652 (zinc finger protein 652)
- ZNF669 (zinc finger protein 669)
- ZNF721 (zinc finger protein 721)
- ZNHIT2 (zinc finger HIT-type containing 2)
